Organism: Homo sapiens
Source: Enrichr library LINCS L1000 Chem Pert
Set type: genes differentially expressed after treatment with a drug or compound
Resource: https://clue.io/

Up-regulated or higher (54):
ACTL7A, TCF12, CD3G, TNFAIP8, ARHGDIA, CAD, KLHL22, ARHGAP19, ABCE1, IER3IP1, TAF6, KLF9, STAMBP, IDH1, CD4, INHBE, PPP1CA, PREPL, PPP1R14B, CLEC16A, GNAT1, LSM14A, RTN3, IGHM, NRG1,
IDS, ARHGAP22, IFT81, KBTBD2, CD163, FOXG1, LOXL2, ALOX5AP, CYP1A2, NRP1, ITGA4, MT1G, KIAA0509, PRR14, NPRL3, KCNA2, CDK10, TCF20, KRT31, HACL2, TM9SF1, L1CAM, ALPK1, MARS1, CDC14B,
MAGI1, IFT74, XIST, MVB12B

Down-regulated or lower (43):
- EIF1AX (eukaryotic translation initiation factor 1A X-linked)
- BAHD1 (bromo adjacent homology domain containing 1)
- ZNF862 (zinc finger protein 862)
- CD47 (CD47 molecule)
- GAR1 (GAR1 ribonucleoprotein)
- HS2ST1 (heparan sulfate 2-O-sulfotransferase 1)
- NR2C2 (nuclear receptor subfamily 2 group C member 2)
- EAPP (E2F associated phosphoprotein)
- GABRA4 (gamma-aminobutyric acid type A receptor subunit alpha4)
- CDK1 (cyclin dependent kinase 1)
- STX1A (syntaxin 1A)
- RAC2 (Rac family small GTPase 2)
- CDK13 (cyclin dependent kinase 13)
- SMAD3 (SMAD family member 3)
- ESRRA (estrogen related receptor alpha)
- PCK2 (phosphoenolpyruvate carboxykinase 2, mitochondrial)
- MISP (mitotic spindle positioning)
- BIRC2 (baculoviral IAP repeat containing 2)
- GREM2 (gremlin 2, DAN family BMP antagonist)
- DNTTIP2 (deoxynucleotidyltransferase terminal interacting protein 2)
- FDFT1 (farnesyl-diphosphate farnesyltransferase 1)
- CCL5 (C-C motif chemokine ligand 5)
- ARPP19 (cAMP regulated phosphoprotein 19)
- CENPI (centromere protein I)
- CEP83 (centrosomal protein 83)
- NR2E1 (nuclear receptor subfamily 2 group E member 1)
- CPNE6 (copine 6)
- HFE (homeostatic iron regulator)
- UBE3C (ubiquitin protein ligase E3C)
- ARFGEF1 (ARF guanine nucleotide exchange factor 1)
- CCDC22 (CCC complex scaffolding subunit CCDC22)
- CD81 (CD81 molecule)
- EPHB2 (EPH receptor B2)
- EHMT1 (euchromatic histone lysine methyltransferase 1)
- STMN1 (stathmin 1)
- ZNF91 (zinc finger protein 91)
- BCAT1 (branched chain amino acid transaminase 1)
- ARL4C (ARF like GTPase 4C)
- AAK1 (AP2 associated kinase 1)
- DOCK6 (dedicator of cytokinesis 6)
- MRPS2 (mitochondrial ribosomal protein S2)
- FKBP4 (FKBP prolyl isomerase 4)
- CALU (calumenin)

Gene set: CPC017 A549 24H-alprostadil-10.0
